MKNK2 knockdown 96h HT29
Homo sapiens, Enrichr library L1000 Kinase and GPCR Perturbations

Set type: genes differentially expressed after knockdown, knockout, mutation or overexpression of the named gene
Resource: https://clue.io/

Up-regulated or higher (300):
ZNF473, CCKAR, OPTN, PALMD, RAB40B, OR12D2, ARHGAP33, ARHGEF11, RPLP2, DNAAF1, BMP3, SPHK2, EXOSC5, TMBIM1, RHPN1-AS1, PSMG1, OLAH, IQSEC3, PPP1R10, POU4F2, CC2D2B, SETDB1, KIR3DL3, CNTN2, CLEC4E,
ARID5B, CYP2C18, TRIM15, HPCA, NPVF, PTPN4, MRPL52, ERICH1, CCR10, ELP6, RRBP1, SNPH, SIL1, NTM, PSG1, SPINT3, TNR, FOXO3, SPIN1, MPDU1, LRIT1, KIF5C, SPAM1, CAMTA1, KDM6B,
ZNF236, SCAND2P, ZNF580, SSX3, LIM2, USP29, COL11A2, POLR3D, KIR2DS5, RHOD, CHPF, DOT1L, LIG3, GPR45, PRKAA2, URI1, GZMK, OR3A3, PTGES3, PRPF3, BMP8B, PSMD7, KIR3DX1, DLG4, PKP4,
NPC1, ANGEL1, RNF122, KLF13, MAK16, ARL4D, KLF4, ENPP1, ZNF205-AS1, PPAN, HDAC11, SMARCC2, ANKH, ENOX1, SLC35H1, DESI1, GLRX3, DIPK2B, MZF1, SERPINB7, ABCG4, GNAT3, RUNX1, PIGL, HTR3B,
SUMO4, FLRT1, AP2A2, KRTAP1-1, TAS2R16, SFTPC, SEC22B, C22orf46P, TMUB2, MAPKBP1, KPLCE, DDX23, LOC80054, IKZF4, MS4A5, ZFHX2, OVOL2, TBX4, HLA-DRB4, CPNE7, SEMA7A, TYMP, KPNA6, ABCB8, FAXDC2,
ACVR1, BTNL3, AGA, KCNJ5, CCT3, ACR, ERN2, IGFBP5, LONRF3, TNK1, SPCS3, UNC5B, GUCA1A, CRLF2, TSGA10, MAST2, TNFRSF10D, RASSF9, DDX39A, SEC13, KAT6B, LDB1, PIK3C2B, MYOG, RPS17,
PORCN, BBIP1, CDK4, SDHAP1, SH3BP1, RPS3, LPO, MYO5A, TUBB1, NCSTN, SLC30A3, IL17A, NCS1, AMZ2, GRM7, SCN10A, FAM131A, PIWIL2, BAP1, USP6, ITPA, GOLGA8A, PBRM1, GP6, DYNC1LI2,
PYHIN1, USP21, PON1, DRD2, PDE1B, KCNAB3, TTLL4, ST13, TIMM23, PARK7, CHRNA2, CCL16, ZFAND6, CNDP2, ZNF576, PPP3CB, OPCML, DAB1, MADD, RPS8, ACTG1, TAF2, CTDP1, ASCL3, TMEM147,
EPO, GRIK2, AHCY, RPL13, RASGRF1, C1orf216, PRKAG2, GLB1L, TMEM212, GPR107, KRT83, MTF2, ETV6, PAX4, NYX, RHOC, RPAIN, NEIL1, IL23A, MYC, CCDC81, ST8SIA2, EPS8L3, MAGI2, ZNF710,
HSD17B7, USE1, DOCK5, GPR25, TRMO, SLC66A3, EIF2B5, CLOCK, TAS2R14, CPM, STK3, DCHS2, DUS1L, B3GALT1, GPATCH1, ZC3H7B, GAD2, PIK3R2, CYLD, DRICH1, ST8SIA5, ELP3, DND1, NPR2, WSB2,
MTF1, GARS1, BCL2L14, CELF3, MMP19, CLBA1, PLTP, DNAI1, ZNF202, IGF2R, PKN2, RPL28, KCNJ10, GPX4, ZNF770, CFAP298, LUZP4, BAG4, ARPIN, ZNF331, MAP1A, PWP2, IL6R, LCMT2, SARAF,
DYNLT1, PILRB, NRSN2, EIF3D, FSTL4, PLSCR2, GHRH, CD101, ZCWPW1, TIAM2, SUGCT, RAB2A, LOC100131825, CHD4, FASLG, TGFBRAP1, ENTREP3, SPRYD7, STAG3L4, ANTXR1, ZNF221, LARS1, NRG2, DDX49, NUP214

Down-regulated or lower (300):
ABCB7, ABCC9, ADAMTSL3, ADRB1, AGBL2, AGER, AMBN, ANGPT4, ANKRD2, AP1S2, APBA2, APOC3, APOF, ARFGEF1, ARHGAP24, ARID3A, ARR3, ATAD2B, ATF2, ATP6AP1, ATP8B4, BCAP29, BCKDHB, BMP4, BRCC3,
C12orf43, CABP5, CALCR, CAMK4, CAPN5, CASP10, CCDC93, CCL27, CD300C, CDC45, CDCA8, CDON, CELSR1, CERT1, CGRRF1, CHST7, CLN5, CNOT8, COA1, COPB2, COX11, CPLANE1, CPPED1, CRKL, CRYGB,
CXCR5, CYP2A13, CYP2A7P1, CYP2C19, CYP3A5, DDX31, DDX56, DERA, DHX16, DLD, DMWD, DNAJB1, DOCK9, DPF1, DPP6, DPY19L1, DRD4, DRG1, DTNA, DYNC1I2, EDEM1, EIF4EBP2, ELP5, EPHB2, ERC2-IT1,
ERCC4, ESRRB, EXOG, EXOSC2, F11, F2RL1, FAM168A, FAM86C1P, FASTKD2, FBXO4, FHL2, FLT4, GABRG3, GBA3, GCH1, GEM, GIT2, GNG13, GPR15, GPR32, GRM1, GTSE1, H3-3B, H3C3, HAUS6,
HDAC4, HFE, HNRNPA0, HNRNPDL, HOXB7, HOXD13, HOXD3, HS3ST3B1, HSPA8, IFNA6, IGLV6-57, IKZF1, ITGA3, JAM2, KCNA3, KIAA0040, KLK15, KPTN, KRT35, LAMA4, LAS1L, LHX1, LHX5, LIF, LILRA5,
LOC100129648, LOC729799, LRFN3, LY6G6E, MACF1, MAGOH2P, MAPK8IP1, MCM3AP, MELTF, METTL3, MNX1, MRPL4, MRPS2, MS4A6A, MSI1, MTERF4, MYH11, MYH15, MYO10, MYOC, NAB1, NACC2, NDUFB4, NDUFS3, NFKBIB,
NHLRC2, NIPSNAP2, NLRP3, NME7, NMT1, NOL10, NOL11, NPY2R, NR2C1, NR6A1, NSDHL, NTRK2, NTSR2, NUBP1, NXPH4, OCA2, OCRL, OPA1, OPRM1, OR10C1, OR1A1, OR1F2P, OTUD7B, PACRG, PDCD5,
PDE3A, PEX11A, PGAP6, PI4KA, PIGH, PISD, PMCH, PNMA2, POLD1, POM121, POU3F3, PPFIA4, PPID, PPM1A, PPP1R26, PPP2R5A, PRCP, PRDM13, PRDM16, PRDM4, PRIM2, PRKAR2B, PRPS1, PTCD3, PTPRCAP,
PTTG3P, RAD51B, RBKS, RBM34, RBPJL, REST, RIPK1, RMND1, RNF103, RNF14, RNF7, RPL19, RPL23A, RPL27, RPL7A, RPS10, RPS13, RPS18, RPS23, RPS24, RPUSD2, RXRA, SAMD4A, SAP130, SBSPON,
SCN5A, SERINC1, SERPINA7, SERPINB9, SGCD, SHANK2, SLC17A2, SLC18A1, SLC25A1, SLC2A4RG, SLC5A4, SLC61A1, SLC9A2, SLTM, SMU1, SON, SORBS1, SPTBN4, SRF, ST20, STK4, STX12, STX3, SURF1, SYN3,
SYNM, SYT17, TAAR3P, TACSTD2, TAF10, TAF1B, TAFAZZIN, TARS1, TAS2R4, TEDC2, TEX13B, TGM2, TLX2, TMCO1, TMEM156, TMEM238L, TOP2A, TRAPPC3, TRAV8-3, TRIM9, TRMT5, TRMT9B, TSPY1, TSR2, TUBA1B,
TXLNG, UBA7, UBASH3A, UBE2L3, UCP1, UEVLD, UQCRFS1, USP10, UTP18, VAMP7, VAV2, VCX2, VSX1, WNT16, YAP1, ZDHHC11, ZEB1, ZFY, ZNF33B, ZNF35, ZNF43, ZNF460, ZNF480, ZNF7, ZSCAN12
